MAP3K7 KO MOUSE GSE51962 SAMPLE 2794
Mus musculus, KEA3, kinase perturbations GEO library

Content: genes that change after a single kinase is perturbed (GEO study)

Genes (313):
Fmc1, Inhca, Sult2a8, Depp1, Aadac, Abat, Abcb11, Abcd3, Abcg5, Abcg8, Abhd14b, Acaa1a, Acaa1b, Acaa2, Acadsb, Acsl1, Acss2, Adh1, Adh4, Adipor2, Adk, Agt, Agxt, Ak3, Akr1c14,
Aldh1a1, Aldh1l1, Aldh2, Aldh3a2, Aldh6a1, Aldob, Amfr, Amy1, Ang, Aox3, Apoc1, Apoc3, Apoe, Apoh, Apon, Aqp9, Arg1, Asgr1, Ass1, Atosa, Azgp1, B2m, Baat, Bbox1, Bhmt,
Bhmt2, C2, C4b, C8b, C8g, Ca3, Cat, Ccs, Cd1d1, Cd59a, Cdo1, Ces1b, Ces1c, Ces1d, Ces1e, Ces1f, Ces3b, Cisd1, Clec2d, Cmbl, Col18a1, Coxfa4, Cpb2, Crp, Cth,
Cyb5a, Cyb5b, Cyp1a2, Cyp27a1, Cyp2a12, Cyp2a5, Cyp2b13, Cyp2b23, Cyp2b9, Cyp2c29, Cyp2c37, Cyp2c50, Cyp2c67, Cyp2c70, Cyp2d10, Cyp2d22, Cyp2d26, Cyp2d40, Cyp2e1, Cyp2f2, Cyp3a25, Cyp4a14, Cyp4f14, Cyp4v3, Cyp8b1,
Ddrgk1, Dgat2, Dio1, Dmgdh, Dpyd, Dusp1, Ebp, Ebpl, Ech1, Eci1, Eif4a2, Elovl5, Ephx2, Errfi1, F10, F13b, F9, Fah, Fbp1, Fdps, Fermt2, Fetub, Fga, Fgl1, Fmo1,
Fmo3, G6pc1, Gabarapl1, Gadd45g, Gcdh, Ghr, Gldc, Glo1, Gls2, Glyat, Gm6548, Gnmt, Gpt, Grb7, Gsta3, Gstk1, Gsto1, Gstz1, H2bc7, Haao, Hal, Hamp2, Hao2, Hba-a1, Hebp1,
Herpud1, Hgfac, Hibadh, Hint2, Hmgcs2, Hp, Hpd, Hpgd, Hsd11b1, Hsd17b10, Hsd17b2, Hsd17b8, Hsd3b7, Hyi, Idh1, Igf1, Igfals, Igfbp1, Inmt, Itih1, Itih3, Itih4, Ivd, Keg1, Khk,
Klf9, Klkb1, Kyat1, Kynu, Lcat, Lgals9, Lonp2, Maob, Mat1a, Mbl1, Mbl2, Mcee, Mgst1, Mlxipl, Mmd, Mmd2, Mocs2, Msmo1, Msrb1, Mt1, Mug1, Mug2, Mup2, Mup20, Mup5,
Mup6, N4bp2l1, Nat8f1, Nat8f2, Ndfip1, Ndrg2, Ndufa1, Ndufa6, Ndufa9, Ndufaf1, Ndufb9, Nipsnap1, Nit2, Nr1h4, Nrn1, Nudt7, Oat, Oaz1, Orm1, Orm2, Pah, Pank1, Pbld2, Pck1, Pecr,
Pemt, Pgm2, Pgrmc1, Pigr, Plg, Pon1, Ppm1k, Proc, Prodh2, Ptprd, Pxmp2, Pygl, Qdpr, Rarres2, Rbp4, Rcl1, Rdh7, Retreg1, Retsat, Rgn, Rgs16, Rida, Rnase4, Rnf103, S100a1,
Saa4, Scd1, Scp2, Sdc2, Sdhb, Sds, Selenbp1, Sephs2, Serpina1a, Serpina1c, Serpina1e, Serpina3m, Serpina6, Serpind1, Serpinf1, Serpinf2, Serping1, Sirt3, Slc17a2, Slc19a2, Slc22a1, Mup1, Slc25a47, Slc27a2, Slc27a5,
Slc38a2, Slc38a3, Slc38a4, Slc46a3, Slc47a1, Slc6a12, Slco1b2, Slco2b1, Sod1, Sord, Spp2, St6gal1, Tapt1, Tdo2, Tecr, Thrsp, Tmem205, Tmem256, Tmem59, Tsc22d3, Ttc36, Ttpa, Ubc, Ugt1a10, Ugt2b1,
Ugt2b36, Ugt3a1, Ugt3a2, Uox, Upb1, Upp2, Uqcr11, Urah, Uroc1, Vkorc1, Vtn, Wfdc21, Zfp36
